BRD-A32595718_CVF-CSC-7 BRD-A32595718_A375_24.0_h_10.0_um
Homo sapiens, Harmonizome dataset LINCS L1000 CMAP Signatures of Differentially Expressed Genes for Small Molecules

Set type: small molecule perturbation
Association: gene-small molecule associations by differential expression of gene following small molecule perturbation
Measurement: gene expression by L1000 assay

Increased expression (73):
- SDC2 (syndecan 2)
- RGCC (regulator of cell cycle)
- TCF4 (transcription factor 4)
- PTN (pleiotrophin)
- TNNT1 (troponin T1, slow skeletal type)
- PBX3 (PBX homeobox 3)
- KIT (KIT proto-oncogene, receptor tyrosine kinase)
- TP53I3 (tumor protein p53 inducible protein 3)
- RNASE1 (ribonuclease A family member 1, pancreatic)
- CD74 (CD74 molecule)
- THY1 (Thy-1 cell surface antigen)
- CA2 (carbonic anhydrase 2)
- IGFBP2 (insulin like growth factor binding protein 2)
- KLF6 (KLF transcription factor 6)
- IGFBP5 (insulin like growth factor binding protein 5)
- RAB25 (RAB25, member RAS oncogene family)
- RCBTB2 (RCC1 and BTB domain containing protein 2)
- COLEC12 (collectin subfamily member 12)
- RBP1 (retinol binding protein 1)
- MME (membrane metalloendopeptidase)
- MS4A3 (membrane spanning 4-domains A3)
- DLK1 (delta like non-canonical Notch ligand 1)
- H2BC21 (H2B clustered histone 21)
- AZU1 (azurocidin 1)
- PRTN3 (proteinase 3)
- CPE (carboxypeptidase E)
- CPQ (carboxypeptidase Q)
- SERPINB2 (serpin family B member 2)
- STAR (steroidogenic acute regulatory protein)
- SUSD4 (sushi domain containing 4)
- HOMER3 (homer scaffold protein 3)
- DHRS2 (dehydrogenase/reductase 2)
- BPHL (biphenyl hydrolase like)
- ARG2 (arginase 2)
- PTK2B (protein tyrosine kinase 2 beta)
- PEG3 (paternally expressed 3)
- IL1B (interleukin 1 beta)
- MKNK1 (MAPK interacting serine/threonine kinase 1)
- VEGFA (vascular endothelial growth factor A)
- PDZK1IP1 (PDZK1 interacting protein 1)
- SFRP1 (secreted frizzled related protein 1)
- CRABP2 (cellular retinoic acid binding protein 2)
- NPIPB3 (nuclear pore complex interacting protein family member B3)
- KRT23 (keratin 23)
- MMP9 (matrix metallopeptidase 9)
- MAN2A1 (mannosidase alpha class 2A member 1)
- HLA-C (major histocompatibility complex, class I, C)
- TRIB2 (tribbles pseudokinase 2)
- CLC (Charcot-Leyden crystal galectin)
- HLA-G (major histocompatibility complex, class I, G)
- CHST2 (carbohydrate sulfotransferase 2)
- KLK5 (kallikrein related peptidase 5)
- IL13RA1 (interleukin 13 receptor subunit alpha 1)
- SLC24A3 (solute carrier family 24 member 3)
- FST (follistatin)
- SERPINA1 (serpin family A member 1)
- FBN2 (fibrillin 2)
- PITPNC1 (phosphatidylinositol transfer protein cytoplasmic 1)
- 1060P11.3
- NCAM1 (neural cell adhesion molecule 1)
- BLK (BLK proto-oncogene, Src family tyrosine kinase)
- AUTS2 (activator of transcription and developmental regulator AUTS2)
- ALB (albumin)
- TFF3 (trefoil factor 3)
- OBSL1 (obscurin like cytoskeletal adaptor 1)
- APOB (apolipoprotein B)
- DCHS1 (dachsous cadherin-related 1)
- MAOA (monoamine oxidase A)
- PIK3CA (phosphatidylinositol-4,5-bisphosphate 3-kinase catalytic subunit alpha)
- CALR (calreticulin)
- EPS8L1 (EPS8 signaling adaptor L1)
- IFNAR1 (interferon alpha and beta receptor subunit 1)
- HLA-B (major histocompatibility complex, class I, B)

Decreased expression (130):
ACOT9, ACTN1, ADGRG6, ADI1, AHR, AKR1C3, ALCAM, AMD1, AP1S2, APOD, ARPP19, ATF1, ATP2B1, ATP6V0B, BAG3, BNIP3, C6orf62, CAPZA2, CCN2, CD47, CDH19, CDK4, CDKN1B, CENPA, CHMP4A,
CHSY1, CLIC4, CORO1C, CRK, CSRP1, CXCL10, CXCL14, CXCL9, DCK, DCN, DKK1, DLC1, DLD, DNAJB1, DNAJC6, DYNLT3, EBNA1BP2, ELP1, EPB41L2, ERBB3, ETNK1, FASTKD5, FXYD2, GOLPH3, GPRC5A,
GRSF1, GSPT2, HNRNPH1, HPRT1, HSPA1A, HSPH1, IDH3A, IFT25, IL13RA2, IL18, ITGB5, KIF14, KIF2C, KRT14, KYNU, LACTB2, LSM6, LUM, LXN, MAP7, MBNL2, MET, MORC4, MPZL1, MTHFD2,
MYO6, NAT1, NFIB, NUP62, NUP98, OAT, OLFM4, PAICS, PBK, PHF20, PLA2G2A, PLS3, PNMA8A, PPA1, PRPF4, PSMG1, PTGDS, PTP4A1, QDPR, RABGAP1, RALA, RFK, RPP25, RPS11, SACS,
SEC22B, SLC1A1, SLC25A4, SLC27A2, SLC31A1, SLC39A8, SLCO1B3, SMS, SNAPC1, SNX10, SOAT1, SRGN, STAT1, STOM, TCIM, TFAM, TFPI, TGFBR2, TGM2, TM4SF1, TOP2A, TPD52L1, TSC22D1, TSNAX, TSPAN13,
TSPAN4, TXNDC9, USP1, XPO1, YWHAE
